Differentially Expressed Proteins In Hippocampus Of 10 Mon HD Q175 Mice Vs Q20 PXD005538
Mus musculus, Enrichr library HDSigDB Mouse 2021

Set type: gene signatures collected for Huntington's disease research
Resource: https://www.hdinhd.org/

Genes (35):
Adam11 Aldh1b1 Ankrd63 Arhgef17 Atxn2l Camkk1 Cnksr2 Cracdl Cryab Dcx Dnajb1 Erc2 Grin2a Homer3 Hspa1a Htt Itpka Jpt2 Kctd4 Lzts3 Mlf2 Phf14 Plekha2 Ppp1r1b Prkcb
Prrt3 Rasgrp1 Rgs12 Rph3a Scn4b Sema7a Smad3 Stxbp6 Wfs1 Zfp957
